Organism: Homo sapiens
Source: Harmonizome dataset CMAP Signatures of Differentially Expressed Genes for Small Molecules
Set type: small molecule perturbation
Association: gene-small molecule associations by differential expression of gene following small molecule perturbation
Measurement: gene expression by microarray

Increased expression (100):
- PKNOX2 (PBX/knotted 1 homeobox 2)
- DDX28 (DEAD-box helicase 28)
- RUNX1 (RUNX family transcription factor 1)
- EFCAB11 (EF-hand calcium binding domain 11)
- PRIM2 (DNA primase subunit 2)
- RAB6A (RAB6A, member RAS oncogene family)
- SIRPA (signal regulatory protein alpha)
- CASS4 (Cas scaffold protein family member 4)
- ADAM23 (ADAM metallopeptidase domain 23)
- CAMK1G (calcium/calmodulin dependent protein kinase IG)
- TNKS2 (tankyrase 2)
- CASP1 (caspase 1)
- ELAC1 (elaC ribonuclease Z 1)
- GABRR2 (gamma-aminobutyric acid type A receptor subunit rho2)
- YTHDC2 (YTH N6-methyladenosine RNA binding protein C2)
- MTCP1 (mature T cell proliferation 1)
- HDAC6 (histone deacetylase 6)
- TAPT1 (transmembrane anterior posterior transformation 1)
- MEFV (MEFV innate immunity regulator, pyrin)
- RPH3AL (rabphilin 3A like (without C2 domains))
- ATP6V1D (ATPase H+ transporting V1 subunit D)
- PRKG1 (protein kinase cGMP-dependent 1)
- FLT3LG (fms related receptor tyrosine kinase 3 ligand)
- PAX2 (paired box 2)
- HEG1 (heart development protein with EGF like domains 1)
- DZIP1 (DAZ interacting zinc finger protein 1)
- ACOT11 (acyl-CoA thioesterase 11)
- GRM8 (glutamate metabotropic receptor 8)
- BCAS1 (brain enriched myelin associated protein 1)
- GYG2 (glycogenin 2)
- SKP2 (S-phase kinase associated protein 2)
- GLP1R (glucagon like peptide 1 receptor)
- SPTB (spectrin beta, erythrocytic)
- TCL6 (T cell leukemia/lymphoma 6)
- DKFZP434C153
- GPR75 (G protein-coupled receptor 75)
- WNT16 (Wnt family member 16)
- PPP1R1A (protein phosphatase 1 regulatory inhibitor subunit 1A)
- ADD2 (adducin 2)
- ALOX12B (arachidonate 12-lipoxygenase, 12R type)
- RBM12B-AS1 (RBM12B antisense RNA 1)
- KNG1 (kininogen 1)
- LLPH (LLP homolog, long-term synaptic facilitation factor)
- CACNA1I (calcium voltage-gated channel subunit alpha1 I)
- TP53I11 (tumor protein p53 inducible protein 11)
- PRKG2 (protein kinase cGMP-dependent 2)
- CD79B (CD79b molecule)
- DCLK2 (doublecortin like kinase 2)
- TMEFF1 (transmembrane protein with EGF like and two follistatin like domains 1)
- PIP5K1A (phosphatidylinositol-4-phosphate 5-kinase type 1 alpha)
- SETD1A (SET domain containing 1A, histone lysine methyltransferase)
- EDIL3 (EGF like and discoidin domains 3)
- SOX21 (SRY-box transcription factor 21)
- ST3GAL6 (ST3 beta-galactoside alpha-2,3-sialyltransferase 6)
- CDH6 (cadherin 6)
- OMG (oligodendrocyte myelin glycoprotein)
- PITX2 (paired like homeodomain 2)
- ZFP36L2 (ZFP36 like 2 zinc finger CCCH-type)
- PRO2964
- ZNF589 (zinc finger protein 589)
- H4C4 (H4 clustered histone 4)
- TRIM3 (tripartite motif containing 3)
- SH2D4A (SH2 domain containing 4A)
- PATZ1 (POZ/BTB and AT hook containing zinc finger 1)
- DRC4 (dynein regulatory complex subunit 4)
- RALGPS2 (Ral GEF with PH domain and SH3 binding motif 2)
- RAB31 (RAB31, member RAS oncogene family)
- CCL23 (C-C motif chemokine ligand 23)
- MDM4 (MDM4 regulator of p53)
- ADTRP (androgen dependent TFPI regulating protein)
- COMP (cartilage oligomeric matrix protein)
- MRTFA (myocardin related transcription factor A)
- COMT (catechol-O-methyltransferase)
- ICAM1 (intercellular adhesion molecule 1)
- CTSE (cathepsin E)
- GABRA6 (gamma-aminobutyric acid type A receptor subunit alpha6)
- ZNF609 (zinc finger protein 609)
- TUBA3C (tubulin alpha 3c)
- CD74 (CD74 molecule)
- BGN (biglycan)
- YY1 (YY1 transcription factor)
- SYT2 (synaptotagmin 2)
- RHOBTB2 (Rho related BTB domain containing 2)
- RASGRP2 (RAS guanyl releasing protein 2)
- APBB2 (amyloid beta precursor protein binding family B member 2)
- OGFR (opioid growth factor receptor)
- MAN1C1 (mannosidase alpha class 1C member 1)
- AHNAK (AHNAK nucleoprotein)
- CTNND2 (catenin delta 2)
- RGS12 (regulator of G protein signaling 12)
- STMN2 (stathmin 2)
- PFKFB2 (6-phosphofructo-2-kinase/fructose-2,6-biphosphatase 2)
- ESR1 (estrogen receptor 1)
- ITGA7 (integrin subunit alpha 7)
- AKT2 (AKT serine/threonine kinase 2)
- RARG (retinoic acid receptor gamma)
- HAPLN1 (hyaluronan and proteoglycan link protein 1)
- PCDHA5 (protocadherin alpha 5)
- KLF4 (KLF transcription factor 4)
- TAF6L (TATA-box binding protein associated factor 6 like)

Decreased expression (96):
ABCA11P, ABTB2, ANOS1, ARHGAP10, ARHGEF26, ARL14, ARMCX2, B3GALT4, BATF3, C14orf93, C1orf54, CLCN6, CLUHP3, CYP17A1, DAGLA, DDN, DLEU2, DNAAF11, ELOVL6, ERCC5, FA2H, FAAP100, FAM186A, FBRS, FBXL7,
FKBP10, FKBP1B, FRS3, GAREM1, GBF1, GEMIN8, GSTA3, H2AC18, IER3IP1, IL36RN, KDM8, KLHDC4, KRT4, LINC00115, LINC00597, LMO7, LOC100287590, LOC202181, LRP3, LSM14B, MAPK12, METTL1, MINDY3, MNX1, MOCS1,
MPC1, MYH15, NAALAD2, NPFFR1, NXPH4, ODR4, P2RY6, PAK3, PCOTH, PDE6C, PDE8B, PLCG2, PMCH, PRR15L, PRSS22, QSER1, RAB33B, RAI2, RAPSN, RGCC, RPL13P5, RUFY2, SCAI, SCARA3, SECISBP2,
SLC18A2, SLC3A1, SOBP, SPATA2L, ST3GAL5, STEEP1, TGS1, TMEM121, TMEM177, TRMT9B, TSC22D4, VSIG10, WDR25, WWP2, ZBTB33, ZNF10, ZNF141, ZNF205, ZNF442, ZNF671, ZNF770

Gene set: tacrine-6698
